# Master Cofactors Specification Dualfactor Rnaseq GSE159332 3

Organism: Homo sapiens
Source: Enrichr library RNAseq Automatic GEO Signatures Human
Set type: genes differentially expressed between conditions of a GEO RNA-seq study

Up-regulated or higher (250):
PLK2, NRG1, TERF2IP, GNG2, TMOD2, AHNAK, NRXN2, TRAK1, ADGRL3, BACE1, ZNF521, GNG3, ELAVL4, PCBP4, WDFY3, SHC3, ASTN1, ARL4C, INA, TANC2, CRMP1, DLG4, REEP1, SEPTIN6, CHRNB2,
HERC1, SERPINI1, PLXNA2, FAT3, KIF3C, NMNAT2, ATP1A3, CNTNAP2, RAB6B, VAMP2, XPR1, BPNT2, TAGLN3, DST, ELAVL2, MAPRE3, BMERB1, NSG1, DAAM1, ZSWIM6, ZSWIM5, THSD7B, TUBB3, CADM1, SORBS2,
NAPB, NGFR, CASTOR3P, SPAG9, IDS, SDC3, SLC4A8, ARHGAP21, SV2A, ARK2C, PAK3, TBC1D9, ZKSCAN1, MDM2, TSPAN7, NAV1, KIF21A, CACNG4, ATCAY, KIF5C, PTPRN, SHF, ENO2, TMEM169, RALGDS,
RHOB, KLF7, ANK3, EPB41L1, DUSP4, NNAT, GDI1, KIF5A, ATAT1, CNR1, GAP43, DNM1, DNAJC6, HSPA12A, MYCBP2, FN1, NOVA1, SYT11, TRIO, KIFAP3, WASF1, ONECUT2, HECTD4, BASP1, ATP9A,
SSH2, CLSTN3, DCLK1, LHFPL6, PHC2, SOX11, ATP6V0A1, ANXA1, CELF5, TMEM121B, PHF21B, WDR47, CPLX2, EFR3B, VASH1, CACNB1, GABBR1, CACNB3, NEFL, MACROH2A2, PCDHGB6, PARP6, DCX, GPC2, ROBO1,
SEPTIN3, SEMA5A, C14orf132, NCAM1, AAK1, RUSC2, L1CAM, PCSK1, SPP1, CLASP2, CADPS, CYFIP2, MLLT11, NRCAM, ST8SIA1, CLCN4, SNCG, NDRG4, APC, TP53INP2, MAGED1, ID4, KLC1, CEP170, CADM3,
KIF21B, KIAA0513, ENC1, APBB1, HECW1, CDH2, NAV3, ABCA3, GSK3B, SULF2, AGAP1, CDKN1A, PCDHGB4, KALRN, RTN1, APLP1, PPP1R1A, ATP6V1G2, KIDINS220, NBEA, SYT4, SRGAP3, STXBP1, MAP1B, LHX4,
NOL4L, NEFM, DPYSL5, BRSK1, LIMCH1, SPTAN1, LZTS1, DNER, TUBB4A, PIK3R3, STMN2, MAP2, AMOT, ZHX3, ATP1B1, GNAZ, PEG10, FBN2, THSD7A, ASIC1, ATP8A1, RUNDC3A, CRACD, ZMIZ1, GRIK3,
TLCD3B, RIMS3, CHGB, ANK2, GDAP1L1, KIF1B, UBE2QL1, CDK5R1, MYO5A, TTC3, MAPT, MAPRE2, TUBA1A, HS3ST2, SEPTIN5, ROBO2, SYT1, CTNND2, LGI2, SIPA1L2, FXYD6, NLRP1, RUFY3, NCALD, XKR7,
SYP, NCAN, PPP1R17, NTM, DYNC1H1, IGFBPL1, MAML3, TSPYL4, CRABP2, MANEAL, ASTN2, ID2, CHD3, NFASC, DPYSL2, AFAP1, CPE, TCAF1, CTNNA2, MDGA1, ZCCHC12, BACH2, RAB3A, SERINC1, SRRM4

Down-regulated or lower (250):
TMT1A SINHCAF AC012314.1 GLB1L3 GSN RRM2 SORD FUCA2 RPS3 RPL15 RPL13A KCNK5 RAN TERF1 SDHD TUBA4A PHB1 SLC7A3 MAT2B NQO2 LARGE2 CRIPTO MGST1 MSH2 RPLP0
HLA-A UROD HDGF SFRP1 SLC17A9 PHETA2 CKS2 FLAD1 BOD1 ITPR2 RAC3 TMEM63A PRORP TRMT112 PIMREG DDOST MTFP1 ETS1 MSN PGAM1 ALDH18A1 IMPDH2 RPL3 IGFBP4 ADAM15
ASMTL AK4 DCTPP1 BIRC5 RPS18 ANOS1 ADSL SCPEP1 MTHFD1 TTC39C USP44 SLC25A5 EPHA1 PHB2 AHCY RPS10 PPT1 HLA-E SNRPD2 RPS6 CDCA7L RAB34 EEF1A1 RPLP1 IMPA2
PLA2G3 ACAP1 IFITM2 LHFPL2 RARRES2 ITM2C XBP1 CLDN7 PHLDB2 FGF19 HAPLN3 SRSF7 FGFR4 AC012314.2 FKBP10 TGIF2 SNRPN MCM3 MCM5 RBM47 RPL12 RPL27A SLC25A39 LPAR3 CDCA7
NFE2L3 PHF5A ITGB5 POLR3G ITM2A LDHA PLPP2 CENPV COL14A1 AIF1L SLC39A8 RPL27 ZFP42 MFGE8 PRDX4 MCM6 ITPRIPL1 RPL22L1 TKT RPS5 CBR1 RCC1 DPPA4 PLIN3 GSDMD
AC012314.6 UNC119B ECHDC3 GART RPL29 CDK4 STOML2 TRAP1 RAB43 SERPINH1 HNRNPC PYCR1 HMGB1 CKS1B HSPE1 QSOX1 RPSA TNFRSF8 ACY1 RPS14 PYCR2 H2AZ1 ATP1A2 TYRO3 MCM7
AC012314.3 PGM1 SELENOW PEBP1 SURF4 RPL41 PRELID1 SNRPB SKP2 RPS7 SCLY CYYR1 CA14 DUT AC012314.4 CBS MAL2 FZD7 HADH PMEL MFSD2A ACAA2 SUCLG2 TXNDC5 PTMA
HSPD1 LDB2 ERVMER34-1 CD9 DNMT3B POU5F1 OSBPL10 AC012314.5 HSPA5 ALDH1B1 MEST RAB25 LEFTY1 RPS9 FKBP11 TUBA1C STAT6 TPST2 CHEK2 LEFTY2 EHD4 HTR7 FBL EIF5A NPM3
AP1M2 SLC39A14 STK26 PAWR ASAP3 FKBP4 IDO1 GINS1 RASL11B IQGAP2 TEAD2 TALDO1 GLDC MCM2 CCNA2 RPL8 CYB5A PPIF MYCL SRSF3 TUBA1B VSNL1 SLC38A5 LCK RPL10A
DMKN PDIA6 GPR176 MOV10 GNPDA1 SLC39A1 CTSC SERBP1 LIPA MRPL11 NME2 TMEM165 RPL35 CCNE1 PPIB TMEM98 PSMB8 THY1 DNPEP P3H3 POC1A RFLNB HMGN1 C1QBP CNMD

Study: GSE159332
